LJP008 HT29 24H-PFI-1-3.33
Homo sapiens, Enrichr library LINCS L1000 Chem Pert

Set type: genes differentially expressed after treatment with a drug or compound
Resource: https://clue.io/

Up-regulated or higher (57):
- PNKP (polynucleotide kinase 3'-phosphatase)
- BAZ2B (bromodomain adjacent to zinc finger domain 2B)
- COL11A1 (collagen type XI alpha 1 chain)
- TGFBI (transforming growth factor beta induced)
- CYP1B1 (cytochrome P450 family 1 subfamily B member 1)
- CDKN1A (cyclin dependent kinase inhibitor 1A)
- NPIPB3 (nuclear pore complex interacting protein family member B3)
- SCAND1 (SCAN domain containing 1)
- FKBP1B (FKBP prolyl isomerase 1B)
- UCHL1 (ubiquitin C-terminal hydrolase L1)
- CIRBP (cold inducible RNA binding protein)
- SQSTM1 (sequestosome 1)
- MFAP5 (microfibril associated protein 5)
- DDAH2 (DDAH family member 2, ADMA-independent)
- POR (cytochrome p450 oxidoreductase)
- PALLD (palladin, cytoskeletal associated protein)
- TUBA1A (tubulin alpha 1a)
- BZW2 (basic leucine zipper and W2 domains 2)
- TWIST1 (twist family bHLH transcription factor 1)
- TLE1 (TLE family member 1, transcriptional corepressor)
- OGA (O-GlcNAcase)
- CCN2 (cellular communication network factor 2)
- CCNG2 (cyclin G2)
- TNFSF10 (TNF superfamily member 10)
- SDC2 (syndecan 2)
- KLHL24 (kelch like family member 24)
- ERBB2 (erb-b2 receptor tyrosine kinase 2)
- DBT (dihydrolipoamide branched chain transacylase E2)
- CTSB (cathepsin B)
- TMSB15A (thymosin beta 15A)
- MTSS1 (MTSS I-BAR domain containing 1)
- TSPAN13 (tetraspanin 13)
- TSPAN31 (tetraspanin 31)
- DDX3Y (DEAD-box helicase 3 Y-linked)
- BNIP3L (BCL2 interacting protein 3 like)
- DNAJC6 (DnaJ heat shock protein family (Hsp40) member C6)
- CLCN3 (Cl-/H+ antiporter 3)
- JUND (JunD proto-oncogene, AP-1 transcription factor subunit)
- RETREG1 (reticulophagy regulator 1)
- H1-2 (H1.2 linker histone, cluster member)
- PDLIM5 (PDZ and LIM domain 5)
- BASP1 (brain abundant membrane attached signal protein 1)
- RNASE1 (ribonuclease A family member 1, pancreatic)
- CYFIP2 (cytoplasmic FMR1 interacting protein 2)
- TGM4 (transglutaminase 4)
- DUSP1 (dual specificity phosphatase 1)
- RPS4Y1 (ribosomal protein S4 Y-linked 1)
- ASAP2 (ArfGAP with SH3 domain, ankyrin repeat and PH domain 2)
- FOXO4 (forkhead box O4)
- MCOLN1 (mucolipin TRP cation channel 1)
- EFNB2 (ephrin B2)
- SELENOP (selenoprotein P)
- HLA-E (major histocompatibility complex, class I, E)
- TOX (thymocyte selection associated high mobility group box)
- ATP6V1D (ATPase H+ transporting V1 subunit D)
- FUCA1 (alpha-L-fucosidase 1)
- FBLN2 (fibulin 2)

Down-regulated or lower (65):
LOXL1, IGF1, PXMP2, CD69, APOBEC3G, MAGEA6, SORL1, RASA1, SNX10, MAGEA3, DBI, LPAR6, DPT, AQP1, HS3ST1, JCHAIN, AK4, CTSH, NR1H2, TIMM9, RFC3, COL15A1, SPRR3, KANK1, CRYBG1,
POLE2, CSTA, TM4SF1, EVI2B, CALB1, IFI16, CKLF, CPOX, LSM5, EGR2, AMIGO2, BCHE, TMED3, UBE2G1, SNRPE, ICAM3, HSPA8, IGHM, SLC20A1, CYTIP, NIBAN1, CD48, FERMT1, CAV1, PYCR1,
FABP5, FOSL1, C7, LRIG1, SORD, HOPX, WWTR1, EREG, FASN, C1QBP, SERPINF1, SLCO4A1, C3, JADE2, MAL
